Organism: Homo sapiens
Source: Harmonizome dataset Carcinogenome Chemical Perturbation Carcinogenicity Signatures
Set type: small molecule perturbation
Association: gene-small molecule perturbation associations by differential expression of gene following small molecule perturbation
Measurement: gene expression by L1000 assay

Increased expression (17):
GFOD1, DDX42, SNX11, SNCA, NOTCH1, RRS1, TXNRD1, CCNF, CD40, ABL1, GADD45A, COMP, TCFL5, NCALD, UBQLN2, CEBPD, BLMH

Decreased expression (9):
CHMP4B, SLC5A6, CRK, ANXA2, ALDH7A1, ATP11B, CD320, MRM3, PPM1H

Gene set: CRCGN015_MCF10A.TP53.M_24H:B13
hp163 perturbation at 24 h in MCF10A.TP53.M (Carcinogenome)
